Gene list: AD-37-DF79_0.01uM
Species: Homo sapiens
Database: Harmonizome dataset NIBR DRUG-seq U2OS MoA Box Gene Expression Profiles
Description: Dose=0.01uM, mGluR4-PAM-1, MGLUR4 positive allosteric modulator targeting GRM4 (Novartis, 46836562)
Link: https://pubchem.ncbi.nlm.nih.gov/compound/46836562
Set type: drug perturbation
Association: gene-drug perturbation associations by differential expression of gene following drug perturbation
Measurement: gene expression by RNA-seq

Decreased expression (4):
C6orf47, RXRB, SERTAD3, TRIM25
